Up-regulated Genes In The Heart Of Dox Treated FRDAkd Mice After 4 Wk Rescue GSE98790
Mus musculus, Enrichr library HDSigDB Mouse 2021

Study: GSE98790
Set type: gene signatures collected for Huntington's disease research
Resource: https://www.hdinhd.org/

Genes (92):
- Slc11a1 (solute carrier family 11 (proton-coupled divalent metal ion transporters), member 1)
- Asah1 (N-acylsphingosine amidohydrolase 1)
- Cpq (carboxypeptidase Q)
- Unc93b1 (unc-93 homolog B1, TLR signaling regulator)
- Nip7 (NIP7, nucleolar pre-rRNA processing protein)
- Snrpd1 (small nuclear ribonucleoprotein D1)
- Angptl2 (angiopoietin-like 2)
- Hmgn5 (high-mobility group nucleosome binding domain 5)
- Prdx4 (peroxiredoxin 4)
- Pfn2 (profilin 2)
- Pla1a (phospholipase A1 member A)
- Ccr5 (C-C motif chemokine receptor 5)
- Tyrobp (TYRO protein tyrosine kinase binding protein)
- Dynlt2b (dynein light chain Tctex-type 2B)
- Idh1 (isocitrate dehydrogenase 1 (NADP+), soluble)
- Smpdl3a (sphingomyelin phosphodiesterase, acid-like 3A)
- Gipc1 (GIPC PDZ domain containing family, member 1)
- Ephx1 (epoxide hydrolase 1, microsomal)
- Gpnmb (glycoprotein (transmembrane) nmb)
- Cox7a2 (cytochrome c oxidase subunit 7A2)
- Tpst1 (protein-tyrosine sulfotransferase 1)
- Lgmn (legumain)
- Mrc1 (mannose receptor, C type 1)
- S100a6 (S100 calcium binding protein A6 (calcyclin))
- Vat1 (vesicle amine transport 1)
- Dbp (D site albumin promoter binding protein)
- Grn (granulin)
- Fcf1 (FCF1 rRNA processing protein)
- Mrgprf (MAS-related GPR, member F)
- Uap1l1 (UDP-N-acetylglucosamine pyrophosphorylase 1 like 1)
- Hs3st1 (heparan sulfate (glucosamine) 3-O-sulfotransferase 1)
- Pofut1 (protein O-fucosyltransferase 1)
- Entpd2 (ectonucleoside triphosphate diphosphohydrolase 2)
- Adgre1 (adhesion G protein-coupled receptor E1)
- Ms4a7 (membrane-spanning 4-domains, subfamily A, member 7)
- Myo1f (myosin IF)
- Clec4d (C-type lectin domain family 4, member d)
- Vkorc1 (vitamin K epoxide reductase complex, subunit 1)
- Slc40a1 (solute carrier family 40 (iron-regulated transporter), member 1)
- Fgf16 (fibroblast growth factor 16)
- Nckap1l (NCK associated protein 1 like)
- Commd3 (COMM domain containing 3)
- Qpct (glutaminyl-peptide cyclotransferase (glutaminyl cyclase))
- Fcgr2b (Fc receptor, IgG, low affinity IIb)
- Chmp3 (charged multivesicular body protein 3)
- Tnxb (tenascin XB)
- Eef1e1 (eukaryotic translation elongation factor 1 epsilon 1)
- Clec3b (C-type lectin domain family 3, member b)
- Cbr3 (carbonyl reductase 3)
- Rpl39 (ribosomal protein L39)
- Triqk (triple QxxK/R motif containing)
- Ier3 (immediate early response 3)
- Vsig4 (V-set and immunoglobulin domain containing 4)
- Trem2 (triggering receptor expressed on myeloid cells 2)
- Tlr2 (toll-like receptor 2)
- Tcf21 (transcription factor 21)
- Emp3 (epithelial membrane protein 3)
- Tbxas1 (thromboxane A synthase 1, platelet)
- Cd300ld4 (CD300 molecule like family member D4)
- Anpep (alanyl aminopeptidase, membrane)
- Pdlim2 (PDZ and LIM domain 2)
- Thbs2 (thrombospondin 2)
- Ciart (circadian associated repressor of transcription)
- Ebpl (emopamil binding protein-like)
- Itgb3bp (integrin beta 3 binding protein (beta3-endonexin))
- P2ry13 (purinergic receptor P2Y, G-protein coupled 13)
- Rnase4 (ribonuclease, RNase A family 4)
- Dhx32 (DEAH-box helicase 32 (putative))
- Cibar1 (CBY1 interacting BAR domain containing 1)
- Cygb (cytoglobin)
- Dio2 (deiodinase, iodothyronine, type II)
- Calm2 (calmodulin 2)
- Gsta13 (glutathione S-transferase alpha 13)
- Pcolce2 (procollagen C-endopeptidase enhancer 2)
- Aif1 (allograft inflammatory factor 1)
- Pros1 (protein S (alpha))
- Fam229b (family with sequence similarity 229, member B)
- Stard3nl (STARD3 N-terminal like)
- Selenof (selenoprotein F)
- Uba3 (ubiquitin-like modifier activating enzyme 3)
- Mid1ip1 (Mid1 interacting protein 1 (gastrulation specific G12-like (zebrafish)))
- Mlf1 (myeloid leukemia factor 1)
- C1qc (complement component 1, q subcomponent, C chain)
- Sdc2 (syndecan 2)
- C1qb (complement component 1, q subcomponent, beta polypeptide)
- Gmfg (glia maturation factor, gamma)
- Nme5 (NME/NM23 family member 5)
- Coq10b (coenzyme Q10B)
- Icam1 (intercellular adhesion molecule 1)
- Rpa3 (replication protein A3)
- C1qa (complement component 1, q subcomponent, alpha polypeptide)
- Axl (AXL receptor tyrosine kinase)
